Prediction Microrna Integrative Modeling GSE124530 6
Homo sapiens, Enrichr library RNAseq Automatic GEO Signatures Human

Study: GSE124530
Set type: genes differentially expressed between conditions of a GEO RNA-seq study

Up-regulated or higher (250):
AASS, ABHD2, AC012314.1, AC012314.2, AC012314.3, AC012314.4, AC012314.5, AC012314.6, AC243587.1, AC243687.1, ACAA1, ACKR4, ACSS2, ACTL7B, ADAM10, ADAM6, ADAMTSL4, ADCK1, ADIPOQ, AGGF1, AK1, AK2, AL135787.1, ALDH3A2, ALDH4A1,
AMD1, ANKH, ANKRD23, ANO10, AP1S1, APEX1, APOC2, ARID3A, ARL6IP4, ATL3, ATP5F1EP2, ATPAF1, B4GAT1, BACC1, BEND3, BLOC1S1, BTF3L4P2, BTN3A1, BZW2, C19orf33, C1D, C2CD2L, C3, CALCOCO1, CCNJP2,
CCR4, CD164, CD46, CDS1, CENPP, CEP131, CH17-478G19.2, CHST1, CICP16, CLDN23, CLUHP3, CNPY2, COL4A4, CORO7, COX16, COX17, CRYZ, CSF3R, CTSLP2, CYP4F3, DAG1, DBI, DCAF5, DDX12P, DENND1A,
DEPTOR, DERA, DIS3L, DNPH1, DPT, DPYSL5, EBNA1BP2, EDF1, EDIL3, EIF4B, EIF4BP7, EXOSC5, FAM241B, FAR1, FAT2, FAT3, FBXW11, FCSK, FDPS, FYCO1, GALNT2, GALNT4, GID4, GMPR2, GPKOW,
GRAMD4, GS1-114I9.3, GSTT2B, HFE, HMGB3, HMGN2P5, HNRNPH2, HOMER1, HOXC10, HSPA12A, IDH3G, IFI27L1, IFI30, IFT54, IQCE, ITM2B, ITPKB, JMY, KCNAB2, KDM3B, KIF13B, KRT17P2, LSM14A, LSM14B, LYN,
MAP2K6, MAP3K7CL, MARCKS, MED7, MEN1, MEX3A, MGAT4B, MGMT, MICB, MMAB, MORN2, MVP, MYO5C, NFIC, NFIX, NHERF1, NKAPD1, NPEPL1, NUDT2, NXN, OGFR, OSBPL5, PANX2, PAPSS1, PBXIP1,
PCDHA5, PCDHB6, PCYT2, PDE7B, PDIA5, PDXDC2P, PIH1D2, PIK3C2B, PITPNA, PJA1, PLEKHH1, PMS2CL, PRKCZ, PRPF6, PRR29, PSME2, QARS, QTRT1, RABL2A, RAD51AP1, RALGAPA2, RBIS, RBM42, RDH10, RGL2,
RGL3, RNASET2, RNF141, RNF40, RP11-126O22.9, RP11-552F3.12, RP11-574E24.3, RP11-949J7.8, RPL3, RPS24, S100A13, SAXO2, SCAF1, SCRN2, SDHD, SELENBP1, SERF1A, SH3BP5, SIMC1, SIRT2, SLC17A5, SNAP23, SNAP29, SNN, SP110,
SP140L, SSH3, ST7, STAG3L1, STX8, SUFU, SUGP1, SVIP, SYNM, SYTL4, TADA3, TAP2, TBC1D14, TBC1D16, THOP1, TIMM17A, TIMMDC1, TMED7, TMEM71, TMX3, TOMM7, TRIAP1, TRMT2A, TRPC5, TRPV2,
TSFM, TSR3, TUBA1B, TUSC2, UQCRH, URGCP, USP51, VPS39, WASHC2A, XPNPEP1, ZCCHC9, ZNF133, ZNF174, ZNF224, ZNF239, ZNF316, ZNF324B, ZNF468, ZNF469, ZNF593, ZNF626, ZNF664, ZNF74, ZNG1C, ZRSR2P1

Down-regulated or lower (250):
SLCO2A1, FAT4, F2R, CYP24A1, RP11-20I23.3, PLK3, OR13E1P, GLIS1, AGAP14P, AC010547.9, RP11-314N13.10, PDZD8, RP11-571M6.15, ARMCX1, SLC38A2, CGB3, BPGM, ZNF787, DNAJC25-GNG10, IPO7P2, ACKR3, CCN2, HR, POMK, BTLA,
JUN, NCR3LG1, ADGRE5, AC124312.1, PRKACB, CDON, ABL2, ZFAND2A, PCDHA7, RASSF9, LIPG, RP11-83J16.3, FBXL13, H2BC6, BMERB1, L3HYPDH, KCNJ5-AS1, PRRG1, SNAI1, LGR5, PDLIM7, AMTN, RGS5, MGC2752, ANKDD1B,
SSTR1, CDK6, NFATC2, CYP1B1, GLIPR2, PTPRE, RP11-529A4.12, CH17-39B16.2, RP11-577H5.5, PARP16, CLDND1, LNPK, F2RL1, TRIM51HP, GLS, PID1, NCALD, RP11-365D23.2, TUBA1A, HNRNPRP1, RP11-1212A22.1, NPM1P40, RUMY3, SEMA3C, STK17A,
MBOAT2, SUMO1P3, TMEM164, ADRA2A, NOG, CCDC73, SHOX, IGF1R, RPS2P7, PLCXD2, NTN4, MYBL1, SERPINE1, CRYBG1, TMBIM1, ABLIM3, ADGRL2, TLR4, HSPA8P8, TNXB, SMG9, IL11, RAD51L3-RFFL, MYADM, UBASH3B,
ZNF302, NT5E, POC1B-GALNT4, EPHA5, GJB1, RP11-872D17.8, IGFBP4, SLC7A2, RP11-290L1.4, AQP1, RPS3AP6, DUSP8P2, NUAK1, SLC2A3, PCDHA1, ZYX, GPR137, GLP2R, IFIT1P1, SLC6A15, MED10, TUBB8P10, RP1-145M24.1, ANKRD30BL, RP11-38O23.4,
NEURL1, SLC22A4, MTCL1, YBX1P4, PHLPP2, EEF1A1P12, RAPGEF2, SLX1B, ITGA4, TRIM2, DDI2, DISP1, SLC22A16, PRELID2, SPOCD1, ASPNAT, LIFR, IFI44L, ADRA1B, AK4, KCTD16, GPM6A, RP11-325O24.5, ANPEP, STAC,
RTKN2, MTX3, PITPNM3, MYOCD, LYPD1, KICS2, KCNJ12, LSMEM1, ZNG1F, AL109923.1, BOD1, IFRD1, PAPPA, C8orf58, SACS, CHN1, ITGB1BP2, PTHLH, RELT, MTCO1P46, ERRFI1, ASB1, FIZ1, PRKCE, RPSAP48,
F8A3, TATDN1P1, AC010468.1, HEPACAM, CT47A12, NEK10, TEX261, ARAP2, NEUROD2, BICD1, BEX2, ADAMTS15, ELOVL4, REXO1L2P, FKBP4P8, SOBP, PLAU, SHLD2P3, PDGFA, RP11-50D9.1, IDS, RP11-49K24.9, MLLT11, EEF1B2P3, CAPRIN2,
HM190170.1, TUFT1, LFNG, TIMP4, SHISAL1, SINHCAFP3, HNRNPA3P11, BCL2, KCNJ18, TMTC1, PSG2, NARS1P2, PGM2L1, SLC9B2, LPAR4, SLC26A2, RP11-62J1.3, SUN2, SLC41A2, HAS2, VASN, RPLP0P6, THY1, KLF7, TNFAIP8,
ZZZ3, FHL3, MAP1B, EIF5, BAK1, RP11-598P20.3, OTX2, RHOBTB3, CMTM3, CRIP2, UNC5D, EPHA3, HNRNPA3P9, EPHA2, AC068533.7, SYCP1, LRRC8C, CRTC1, C8orf88, BCAP29, TLL1, LLNLF-176F2.1, CDKN2B, FOXD4L6, CXCL14
